Perturb_5955_KD_RBMX_SRP271175
Homo sapiens, Harmonizome dataset PerturbAtlas Signatures of Differentially Expressed Genes for Gene Perturbations

KD perturbation targeting RBMX in fibroblasts BJ cell line (Study accession: SRP271175) (PerturbAtlas)

Set type: gene perturbation
Association: gene-gene perturbation associations by differential expression of gene A following perturbation of gene B
Measurement: gene expression by RNA-seq

Increased expression (100):
- GLYATL1 (glycine-N-acyltransferase like 1)
- CLIC5 (CLIC family member 5)
- DCX (doublecortin)
- PKIB (cAMP-dependent protein kinase inhibitor beta)
- IGSF23 (immunoglobulin superfamily member 23)
- SERPINB2 (serpin family B member 2)
- CCDC146 (coiled-coil domain containing 146)
- A1CF (APOBEC1 complementation factor)
- ZNF701 (zinc finger protein 701)
- GSTA2 (glutathione S-transferase alpha 2)
- ACMSD (aminocarboxymuconate semialdehyde decarboxylase)
- NRG1 (neuregulin 1)
- RETREG1 (reticulophagy regulator 1)
- B3GALT5 (beta-1,3-galactosyltransferase 5)
- CNKSR2 (connector enhancer of kinase suppressor of Ras 2)
- ESAM (endothelial cell adhesion molecule)
- GATM (glycine amidinotransferase)
- PRAMEF2 (PRAME family member 2)
- DNASE1L3 (deoxyribonuclease 1L3)
- ZNF846 (zinc finger protein 846)
- SPANXN3 (SPANX family member N3)
- TESPA1 (thymocyte expressed, positive selection associated 1)
- SLC17A3 (solute carrier family 17 member 3)
- BRINP2 (BMP/retinoic acid inducible neural specific 2)
- FYB1 (FYN binding protein 1)
- MOB3B (MOB kinase activator 3B)
- BAAT (bile acid-CoA:amino acid N-acyltransferase)
- ACE2 (angiotensin converting enzyme 2)
- EYS (EGF-like photoreceptor maintenance factor)
- C10orf67 (chromosome 10 open reading frame 67)
- IGFL3 (IGF like family member 3)
- MUC13 (mucin 13, cell surface associated)
- MRO (maestro)
- TLR4 (toll like receptor 4)
- DIO1 (iodothyronine deiodinase 1)
- ADAMDEC1 (ADAM like decysin 1)
- NUDT13 (nudix hydrolase 13)
- CCK (cholecystokinin)
- SERPINE3 (serpin family E member 3)
- CD163 (CD163 molecule)
- BMP3 (bone morphogenetic protein 3)
- FAM3D (FAM3 metabolism regulating signaling molecule D)
- LRAT (lecithin retinol acyltransferase)
- NR1H4 (nuclear receptor subfamily 1 group H member 4)
- GCNT3 (glucosaminyl (N-acetyl) transferase 3, mucin type)
- SH3BP5 (SH3 domain binding protein 5)
- ANGPTL5 (angiopoietin like 5)
- DENND1A (DENN domain containing 1A)
- CCL20 (C-C motif chemokine ligand 20)
- PADI2 (peptidyl arginine deiminase 2)
- FHL1 (four and a half LIM domains 1)
- PRODH (proline dehydrogenase 1)
- CYP3A7 (cytochrome P450 family 3 subfamily A member 7)
- VNN1 (vanin 1)
- SDF4 (stromal cell derived factor 4)
- APOB (apolipoprotein B)
- S100A9 (S100 calcium binding protein A9)
- WIPF3 (WAS/WASL interacting protein family member 3)
- ADORA3 (adenosine A3 receptor)
- NLRC4 (NLR family CARD domain containing 4)
- ZNF560 (zinc finger protein 560)
- TMEM225B (transmembrane protein 225B)
- WBP2NL (WBP2 N-terminal like)
- CYP2E1 (cytochrome P450 family 2 subfamily E member 1)
- CLDN1 (claudin 1)
- LNX1 (ligand of numb-protein X 1)
- CCRL2 (C-C motif chemokine receptor like 2)
- BCL2L15 (BCL2 like 15)
- HAO1 (hydroxyacid oxidase 1)
- AKAP6 (A-kinase anchoring protein 6)
- C1orf116 (chromosome 1 open reading frame 116)
- SUGCT (succinyl-CoA:glutarate-CoA transferase)
- KMO (kynurenine 3-monooxygenase)
- RGCC (regulator of cell cycle)
- PSG2 (pregnancy specific beta-1-glycoprotein 2)
- MMP7 (matrix metallopeptidase 7)
- SLC52A3 (solute carrier family 52 member 3)
- CXCL9 (C-X-C motif chemokine ligand 9)
- TNFSF15 (TNF superfamily member 15)
- SLC25A1 (solute carrier family 25 member 1)
- CGN (cingulin)
- LAIR2 (leukocyte associated immunoglobulin like receptor 2)
- ADM (adrenomedullin)
- AP1M2 (adaptor related protein complex 1 subunit mu 2)
- PDGFRA (platelet derived growth factor receptor alpha)
- TMCO2 (transmembrane and coiled-coil domains 2)
- ADGRV1 (adhesion G protein-coupled receptor V1)
- TMIGD1 (transmembrane and immunoglobulin domain containing 1)
- FDX1 (ferredoxin 1)
- XIRP1 (xin actin binding repeat containing 1)
- NTNG1 (netrin G1)
- ZNF226 (zinc finger protein 226)
- LY75 (lymphocyte antigen 75)
- PRSS3 (serine protease 3)
- SLC66A1 (solute carrier family 66 member 1)
- AFP (alpha fetoprotein)
- SORBS2 (sorbin and SH3 domain containing 2)
- CYP2S1 (cytochrome P450 family 2 subfamily S member 1)
- SPINT2 (serine peptidase inhibitor, Kunitz type 2)
- USH1C (USH1 protein network component harmonin)

Decreased expression (100):
- RRM2 (ribonucleotide reductase regulatory subunit M2)
- RBMX (RNA binding motif protein X-linked)
- OXSR1 (oxidative stress responsive kinase 1)
- LMF1 (lipase maturation factor 1)
- PLK4 (polo like kinase 4)
- SLC2A3 (solute carrier family 2 member 3)
- MKI67 (marker of proliferation Ki-67)
- H1-3 (H1.3 linker histone, cluster member)
- TNFSF13B (TNF superfamily member 13b)
- UQCRC2 (ubiquinol-cytochrome c reductase core protein 2)
- KIF15 (kinesin family member 15)
- ATAD2 (ATPase family AAA domain containing 2)
- H1-1 (H1.1 linker histone, cluster member)
- SGO2 (shugoshin 2)
- SHCBP1 (SHC binding and spindle associated 1)
- EXO1 (exonuclease 1)
- NCAPG (non-SMC condensin I complex subunit G)
- TOP2A (DNA topoisomerase II alpha)
- POLR3G (RNA polymerase III subunit G)
- REV3L (REV3 like, DNA directed polymerase zeta catalytic subunit)
- RBMXL1 (RBMX like 1)
- BARD1 (BRCA1 associated RING domain 1)
- CCNA2 (cyclin A2)
- MAD2L1 (mitotic arrest deficient 2 like 1)
- SKA1 (spindle and kinetochore associated complex subunit 1)
- CKAP2L (cytoskeleton associated protein 2L)
- PARP14 (poly(ADP-ribose) polymerase family member 14)
- WDR76 (WD repeat domain 76)
- KIF4A (kinesin family member 4A)
- HJURP (Holliday junction recognition protein)
- SLFN11 (schlafen family member 11)
- UHRF1 (ubiquitin like with PHD and ring finger domains 1)
- FANCD2 (FA complementation group D2)
- MYBL2 (MYB proto-oncogene like 2)
- KIF11 (kinesin family member 11)
- LMNB1 (lamin B1)
- HMGB2 (high mobility group box 2)
- HELLS (helicase, lymphoid specific)
- OLR1 (oxidized low density lipoprotein receptor 1)
- RRM1 (ribonucleotide reductase catalytic subunit M1)
- MCM7 (minichromosome maintenance complex component 7)
- MSH2 (mutS homolog 2)
- TXNL4A (thioredoxin like 4A)
- ANP32B (acidic nuclear phosphoprotein 32 family member B)
- TROAP (trophinin associated protein)
- DEPDC1 (DEP domain containing 1)
- H1-5 (H1.5 linker histone, cluster member)
- H4C9 (H4 clustered histone 9)
- GCC1 (GRIP and coiled-coil domain containing 1)
- NUF2 (NUF2 component of NDC80 kinetochore complex)
- CDC6 (cell division cycle 6)
- FAM151B (family with sequence similarity 151 member B)
- SLIT2 (slit guidance ligand 2)
- DEPDC1B (DEP domain containing 1B)
- GTSE1 (G2 and S-phase expressed 1)
- PCLAF (PCNA clamp associated factor)
- TENT5A (terminal nucleotidyltransferase 5A)
- CDK1 (cyclin dependent kinase 1)
- ORC1 (origin recognition complex subunit 1)
- IFT56 (intraflagellar transport 56)
- RFC5 (replication factor C subunit 5)
- CEP20 (centrosomal protein 20)
- MCM5 (minichromosome maintenance complex component 5)
- AASS (aminoadipate-semialdehyde synthase)
- BUB1 (BUB1 mitotic checkpoint serine/threonine kinase)
- FBXO5 (F-box protein 5)
- ITGB3BP (integrin subunit beta 3 binding protein)
- ERCC6L (ERCC excision repair 6 like DNA helicase)
- CENPO (centromere protein O)
- CCNE2 (cyclin E2)
- CDCA7 (cell division cycle associated 7)
- ANLN (anillin, actin binding protein)
- RRAGB (Ras related GTP binding B)
- ATAD5 (ATPase family AAA domain containing 5)
- DYRK4 (dual specificity tyrosine phosphorylation regulated kinase 4)
- NEIL3 (nei like DNA glycosylase 3)
- BUB1B (BUB1 mitotic checkpoint serine/threonine kinase B)
- SRD5A1 (steroid 5 alpha-reductase 1)
- MTFMT (mitochondrial methionyl-tRNA formyltransferase)
- ZMPSTE24 (zinc metallopeptidase STE24)
- KIF23 (kinesin family member 23)
- CENPU (centromere protein U)
- WDHD1 (WD repeat and HMG-box DNA binding protein 1)
- CLOCK (clock circadian regulator)
- PIMREG (PICALM interacting mitotic regulator)
- GINS2 (GINS complex subunit 2)
- PLK1 (polo like kinase 1)
- ARHGAP11A (Rho GTPase activating protein 11A)
- CEP295 (centrosomal protein 295)
- ZC3H14 (zinc finger CCCH-type containing 14)
- CMTM3 (CKLF like MARVEL transmembrane domain containing 3)
- BIRC5 (baculoviral IAP repeat containing 5)
- KIF2C (kinesin family member 2C)
- KIF20A (kinesin family member 20A)
- DNAJB4 (DnaJ heat shock protein family (Hsp40) member B4)
- TCF19 (transcription factor 19)
- CDC45 (cell division cycle 45)
- CHORDC1 (cysteine and histidine rich domain containing 1)
- FAM234B (family with sequence similarity 234 member B)
- DNAJB14 (DnaJ heat shock protein family (Hsp40) member B14)
